# MCF7_NVP-BSK805 2HCl_100nM_24h

Organism: Homo sapiens
Source: Harmonizome dataset Sci-Plex Drug Perturbation Signatures
Set type: drug perturbation
Association: gene-drug perturbation associations by differential expression of gene following drug perturbation
Measurement: gene expression by RNA-seq

NVP-BSK805 2HCl 100nM perturbation in MCF7 cell line at 24h timepoint (Sci-Plex)

Increased expression (500):
EVL, MRPL13, SLC39A6, DSPP, SLC38A1, TPM4, RPL15, CALR, GAPDH, GPRC5A, RPL37, RPL30, YWHAZ, VMP1, RPS2, KRT19, TTC3, KRT8, FLNA, ALCAM, PAN3, RPL13A, UBE2E2, RPS17, PARD6B,
JAK1, RPL23A, RPS21, RPL37A, IGFBP5, RPS6, RAB10, ANK3, UBE2H, PABPC1, RHPN2, TOB1, NRIP1, LMNA, ACTG1, PAWR, CCND1, RPS29, PBX1, PPDPF, RPL11, H3-3B, RPS19, RPL12, LRRFIP1,
LARP1, ENO1, ABHD2, PACS1, DSTN, DNAJC1, HRNR, RPLP1, PROC, RPS8, SETD2, GNAS, NEBL, TMEM150C, KDELR1, RPL35A, FTH1, UBL4A, RPS3, ARFGEF2, SGCG, RPL18, REST, CYRIB, CXXC5,
COL4A5, BMP7, EEF1A2, SEPTIN9, NUCKS1, TMBIM6, SH3D19, NCAM2, SACK1B, RPL18A, AHNAK, MYO1E, ARID4B, ARTN, TAOK3, MYOF, RPSA, PLXDC2, LITAF, TMEM87A, SMARCC1, RAB11FIP1, SPIDR, CSRP1, HERC4,
CLTB, RPS12, CTBP2, RPL10A, ZNF217, EIF4G2, KPNA4, ZFP36L2, AGAP1, DLG5, RBM3, RPL7A, FGF12, RPS5, XRCC5, VPS72, CAPZA1, APOD, IP6K1, SMIM14, SERBP1, APP, NEDD9, SOX4, CLDN4,
DDI2, RPS4X, HIF1A, AOPEP, RNF149, TBX2, RSL1D1, MORF4L2, AFAP1, ABI2, ANKRD17, PDLIM5, ELP2, PLCB1, TLK2, BCL2, CLTC, TBC1D5, TSC22D2, SNX14, EPB41L5, SHROOM3, LRP10, AFTPH, HNRNPUL1,
S100A10, RACK1, RPL14, SQSTM1, WIPF1, SH3BP5, MACC1, LOC102724023, SET, GOLGA8B, ESYT2, ABL2, RPS20, GRINA, MAP3K9, RPL32, RPLP0, CALM2, ZKSCAN1, MAP4, MYO5A, ARID1B, ZFR, LGALS3, CDV3,
CD81, GFPT1, NFATC2IP, NONO, EGR1, ATOSA, MYO6, JMY, VGLL4, SF3B4, RNF169, ITFG1, CDKAL1, PATJ, MYH9, IQGAP1, RPL7, RPS27, LARP4, VCL, FERMT2, HDLBP, SMAD3, NT5C3A, RPL27,
RHOA, FOXO3, FGD4, DDX5, NHS, NCKAP5, PRICKLE2, RPL8, SLC4A2, MLLT10, RPS28, PRRC2C, RPL28, HMGN1, PTPN14, RMND5B, FXYD3, B4GALT1, RPS14, SLC25A21, PERP, IRS1, CACNG4, CLMB, OGFR,
RPL31, YTHDF3, SYNRG, DPP7, FAU, ITGB4, NR4A1, MRPL41, ADAMTS19, NUMA1, CLOCK, LPIN2, DEGS2, NPTN, TCF7L2, PLEKHA6, ARHGEF12, BASP1, TFDP2, TRPS1, ATP5F1E, CCT4, PPP2R5E, RBM23, ATXN7,
MSH2, UQCRQ, RPS23, PHACTR2, SSR1, FOXK1, PTPRA, TIAM1, RPS7, TUG1, CLIP1, PXDN, STC2, SMIM44, FLOT2, KIF11, CSDE1, RAD23B, ZDHHC20, FARP1, RPS27A, MFSD6, RAP1B, BCAS2, USP48,
KLHDC10, HEATR6, KLF6, TTC17, NDUFB4, HNRNPF, GNB1, GPC6, RPL34, ATRNL1, RRP1B, RPL4, TTF1, PCBP2, APBB2, INSR, EP300, TUFT1, LAPTM4A, SH3GLB2, XPO6, PISD, GOLM2, CD151, ZNF644,
GRID1, RPL5, DDX18, PRR11, GSPT1, CNOT10, PAPSS2, FBXO11, GSN, COX5B, ARFGAP2, UBE2B, RIMS2, SLC44A1, SOS2, LEPROT, HNRNPA0, GBE1, IER2, OAZ1, PRDX2, FUBP3, RRBP1, SPTAN1, LSM14B,
GNAI2, PER2, POLG2, OSBPL8, MBOAT1, TMEM41A, MYL12A, MACO1, MMP16, ISG20L2, WASHC4, PARD3, ARB2A, MNAT1, FBH1, SP3, GCC2, KMT2A, KIF5B, CAP1, RPS24, TPBG, SMARCA4, MRRF, DIP2B,
CTNNA3, CFLAR, EEA1, ZC3HAV1, KRCC1, DLGAP4, PPP1R13B, UTRN, SNF8, COX6B1, PTPN1, NFE2L2, LRP5, PHF3, SAMD1, BRWD1, SLC25A43, ERRFI1, GDE1, EPB41L1, ZMYM5, MICU2, CRACD, C1orf159, CKAP2,
TFAP2C, CAMK2B, SMAD5, MKI67, MGA, EDF1, ZFYVE1, DTNB, G3BP1, SLC12A2, TLK1, NUDCD1, SPOPL, DIAPH1, ANKRD50, FUS, TENM3, DNAJC13, ECI1, SDCCAG8, RASSF8, EPPK1, TXNIP, LTAP1, ANKRD44,
NT5DC3, PPP4R1, UBXN4, ZNF33A, ANAPC5, NIPSNAP1, LAMP2, RCAN2, RPS13, SPRED2, MYCBP2, SSB, ACAP2, BACE2, CAMK2G, PTPN12, PDLIM7, CTDSP2, PHB1, ZNF280D, PPP2R5A, EIF5, SHTN1, DARS1, RYBP,
GMPS, CEP15, ERC2, WWTR1, RAB1B, COBL, EXOSC10, BTBD7, PSME4, MUC5B, TAF15, UBE3D, ZBTB2, TRIM4, GAREM1, XPO1, LMF1, SYDE2, FOXN3, MED12, EID1, ZNF124, LNX2, RPL21, TM9SF3,
RPL19, ERBB4, YIPF4, DPAGT1, UBE2Z, CEP170, ZNF141, VEZF1, NDUFB7, DCAF10, CERT1, TMSB10, NUP62, AFG3L2, PTPRE, ATP11C, ZBTB20, MYH14, PTTG1IP, TRAM2, KRI1, LYPLAL1, MIB1, RAD23A, ATP5MG,
FBXO9, CD276, ZFP36L1, TGOLN2, TTC19, RPS16, PTPRN2, EEF2, WDR43, GSTK1, LMCD1, NAAA, SEPTIN11, CTNNA1, LYPD3, EIF1, ACTN1, UBE2J2, TNS3, USP42, IST1, RPL36, UCP2, SLC25A25, SEM1

Decreased expression (500):
WWOX, SEMA3C, IGF1R, IFI6, CALCR, ESR1, GREB1, SPTSSB, MACROD2, USP32, RAD51B, CCSER1, KRT18, SMYD3, TUBD1, EIF4G3, CUX1, BRIP1, INPP4B, GRHL2, TRPM7, LLGL2, GNGT1, TRIM33, MED13,
HUWE1, GLCCI1, ZFHX3, BCAS4, CKAP5, CCDC170, LRP1B, STAT1, ZNF652, GATA3, TMEM164, PPM1E, NRCAM, GOLGA4, NCOA3, TFF1, AGO2, SKA2, GATAD2B, FGF13, AGR2, MBTD1, TRIM37, LGALS3BP, EXT1,
GFRA1, DCDC2, FAF1, REV3L, KAT6B, SMG6, CELF1, ECPAS, KMT2C, NUP160, AKAP13, OLA1, ACACA, DNMBP, JARID2, CFAP44, ARHGAP32, PPM1D, THOC2, NPEPPS, NALF1, FBXL17, GSE1, RAB11FIP3, FZR1,
NUP153, CSE1L, TRAPPC9, EIF4G1, RBM15, LURAP1L, PDZRN3, XBP1, SFPQ, SMG1, SIPA1L3, SYNE2, NRG3, GATAD2A, CCT3, NMD3, SLC25A24, UBE2D2, DENND1A, MON2, CA12, ELOVL1, PUM1, CBFA2T2, TBC1D9B,
MYO1B, HNRNPA2B1, GNA12, MACROD1, LARGE1, P4HB, SYTL2, TOP6BL, EDC3, SQLE, TOP1, MAP4K3, HSPA9, RABGAP1L, TAF3, PAFAH1B1, ADIPOR2, RAPGEF1, TPD52L1, LTBP1, DYNC2I2, PRKDC, RBM47, MIPEP, NRDC,
PPP6R3, MROH1, SARS2, KPNB1, PRKAR1B, DNAJC22, PI4KA, ZHX3, SLC6A14, SCUBE2, CHCHD3, UBA1, COA1, EIF3A, STRBP, TSC22D1, RMDN1, NCOR1, MED13L, NR2F2, TNPO2, ABCC3, SSBP2, NFIB, ZFYVE9,
MED12L, CELSR2, PRKRIP1, RNGTT, HNRNPC, NSMCE2, MEF2A, RAD21, CDC42BPB, FTO, MBD5, RTN4RL1, SLC24A3, CPA6, COP1, CMSS1, SENP5, TUBB4B, R3HDM2, SIDT1, MALRD1, DDB2, SRPK2, HNRNPA1, CUL3,
ATP5MJ, GPHN, HAT1, AK1, ZFYVE16, KAT6A, PPP6C, DSCAM, DLGAP3, CLASP1, GPATCH2, UBR5, NUP214, TFF3, CADPS2, AHI1, SPATS2, TOP2B, MAST4, ZDHHC14, COQ10B, OSBPL2, PRRC2B, PRKCE, CEMIP2,
CDK5RAP2, APPBP2, C1orf21, RPRD1A, ZC3H18, UBAC2, EPS15L1, BIRC6, PHLPP2, PCED1B, SMCHD1, TMEM165, POTEF, MAP3K3, SRRM2, WNK1, SPINT2, MTA3, ZBTB35, RPS18, TBCK, PBX3, SCCPDH, ATE1, RFX7,
TOM1L2, SPTBN1, IVD, ZNRF1, SSR2, ZSWIM6, SRMS, NDUFAF2, NKTR, NOS1AP, HM13, HACD3, ANAPC16, ADNP, PIBF1, HERC2, DPY30, ITPRID2, ASCC3, ZC3H13, MICU1, DOCK1, NUMB, BMP2K, CHD9,
EIF2AK2, TPD52L2, FKBP4, BMPR1A, MUC16, DAG1, PTBP2, MAP3K5, AHCTF1, SLC9A2, BAG3, SMC4, UBE2E1, CDC42BPA, STAU1, KPNA1, FANCA, CDC50A, NAP1L4, DNAJA3, TRA2B, NARS2, RUSC2, RANGAP1, NUP98,
KANSL3, MAP7, FRMD5, HS6ST1, TOM1L1, BRCA2, DAAM1, EIPR1, TP53, IDE, ZC3H7B, RSRC1, SLC2A1, CDYL2, WDR20, RPS25, PLCB4, FYCO1, PTPRG, CA8, ZNF638, CSNK1G1, DPY19L4, SNX27, FMN1,
ZNF318, CHD8, TTC28, TMEM120B, ASF1B, IBTK, NCOR2, NFAT5, AHSA1, CENATAC, UVRAG, VTA1, NAA15, SUPT3H, E2F6, LYN, PA2G4, VPS45, ITM2C, MAGI3, LIN9, DGKE, TRIM14, RTN3, CLEC16A,
GSTM3, TPR, BCL7A, EHMT1, RBL2, CKAP4, TTLL10, H3C4, MINK1, GREB1L, KDM6A, GPATCH2L, ABCB9, PARP6, EPCAM, SPTLC2, MAML3, SLTM, VWA8, ABCC5, CYP1B1, IGFBP4, ZBTB4, ABR, KCTD20,
ALKBH1, GANAB, GMDS, PMEPA1, PTPN2, LRP11, UBE2O, NR6A1, HIPK1, SOS1, ATP5MC1, CD58, AKAP9, SCARB1, NEK1, KIF20B, LRBA, SUMF2, PRKCI, ZMYM2, ZMYND11, HSPA1A, MAN1A2, HNRNPAB, PCDHB16,
MPP2, CDK13, MAP2K1, BPTF, EVI5, PTK2, TRIP12, UGGT1, DIP2C, ZCCHC7, KDM3B, HSP90B1, DHRS7B, FHIP1A, SLF2, LRRFIP2, FANCC, PSMD5, SHANK2, ECT2, SULF2, AGFG1, RNFT2, PEDS1, SBNO2,
MGLL, LRIG1, KANSL1, SYNPO2, DNASE1, PUM3, LCORL, LDLRAD3, PCNT, RALGAPB, TMTC3, PRPF38B, MSI2, DBNDD1, HIBCH, RAB7A, APTX, NDUFS4, ABTB2, KIF18B, RASGEF1B, DOCK6, TMEM9, CDR2, FAM120B,
RHOBTB3, MRPS27, PSMB4, CITED4, NVL, XPNPEP3, EEIG1, SFMBT1, FAM120C, IARS2, XPA, AP1B1, ACSL3, BLTP3A, LGALS12, KMT2E, CHST15, PRDX1, GLG1, MYO10, GMEB1, MGAT5, FNBP1L, CCDC47, P4HA1,
ZNF107, MYO16, ECHDC2, TAC4, NHSL1, FBXW8, CHD3, USP37, PAIP2, GDI2, EIF3G, EXOC7, SDK1, P3H4, PDS5B, CRYBG1, NCOA6, PSMD14, BCAS1, MANBA, EGFL7, SCAF4, B4GALT5, KDM4B, AGK,
MELK, MCCC1, ARL15, ADGRV1, TSC22D4, MSMB, MPRIP, PTBP3, DBF4B, VAV3, GNAQ, ADAM22, FER, ANKIB1, DCAF13, KTN1, WDR33, NPNT, ATG7, EIF2AK3, MRFAP1, RAB5A, WBP1L, KIAA0513, RC3H2
